BRD-K06373645
Homo sapiens, Harmonizome dataset LINCS L1000 CMAP Chemical Perturbation Consensus Signatures

Set type: small molecule perturbation
Association: gene-small molecule associations by differential expression of gene following small molecule perturbation
Measurement: gene expression by L1000 assay

Increased expression (47):
HSD17B10, APBB2, GPC3, DLK1, CCN5, MKNK1, SOBP, MIR600HG, FST, AUTS2, SLC25A37, RPS4Y1, APOA2, ACVR1B, NGRN, PIH1D1, CHRNB1, CISH, VPS35, CHRND, MAP9, APOA1, RNF8, RCAN3, GALT,
CDA, ESRP2, CLDN4, COL13A1, TRIM15, SEC14L4, PPL, TREM1, PKP2, CPVL, FBXO11, PWAR5, USP4, AGPAT4, SPAM1, ABAT, GK3, DUSP13B, NPTN, IL6, MBNL2, PSORS1C1

Decreased expression (85):
- PXMP2 (peroxisomal membrane protein 2)
- SQSTM1 (sequestosome 1)
- GRM6 (glutamate metabotropic receptor 6)
- GUCY1A2 (guanylate cyclase 1 soluble subunit alpha 2)
- GNAI1 (G protein subunit alpha i1)
- RGS1 (regulator of G protein signaling 1)
- B4GALNT1 (beta-1,4-N-acetyl-galactosaminyltransferase 1)
- PRPSAP1 (phosphoribosyl pyrophosphate synthetase associated protein 1)
- JMJD6 (jumonji domain containing 6, arginine demethylase and lysine hydroxylase)
- DOCK10 (dedicator of cytokinesis 10)
- UQCRB (ubiquinol-cytochrome c reductase binding protein)
- MYCT1 (MYC target 1)
- SRGN (serglycin)
- OR1F1 (olfactory receptor family 1 subfamily F member 1)
- EMCN (endomucin)
- CRB1 (crumbs cell polarity complex component 1)
- ERG (ETS transcription factor ERG)
- PNMT (phenylethanolamine N-methyltransferase)
- CXCL13 (C-X-C motif chemokine ligand 13)
- RUNX3 (RUNX family transcription factor 3)
- PRORP (protein only RNase P catalytic subunit)
- SPIN2A (spindlin family member 2A)
- ELOVL6 (ELOVL fatty acid elongase 6)
- TASL (TLR adaptor interacting with endolysosomal SLC15A4)
- MCM4 (minichromosome maintenance complex component 4)
- XIC (X chromosome inactivation center)
- NUSAP1 (nucleolar and spindle associated protein 1)
- MGAT5 (alpha-1,6-mannosylglycoprotein 6-beta-N-acetylglucosaminyltransferase)
- CFLAR (CASP8 and FADD like apoptosis regulator)
- RASSF1 (Ras association domain family member 1)
- TEX11 (testis expressed 11)
- VPS13B (vacuolar protein sorting 13 homolog B)
- PTDSS1 (phosphatidylserine synthase 1)
- RPSA (ribosomal protein SA)
- TMPRSS11D (transmembrane serine protease 11D)
- CCKAR (cholecystokinin A receptor)
- ARVCF (ARVCF delta catenin family member)
- ZNF574 (zinc finger protein 574)
- KCNJ5 (potassium inwardly rectifying channel subfamily J member 5)
- PTBP2 (polypyrimidine tract binding protein 2)
- ICOS (inducible T cell costimulator)
- CYRIB (CYFIP related Rac1 interactor B)
- ACAD10 (acyl-CoA dehydrogenase family member 10)
- PPP1R16B (protein phosphatase 1 regulatory subunit 16B)
- DNAJC2 (DnaJ heat shock protein family (Hsp40) member C2)
- LAG3 (lymphocyte activating 3)
- SCARF1 (scavenger receptor class F member 1)
- TMPRSS5 (transmembrane serine protease 5)
- MACIR (macrophage immunometabolism regulator)
- HIVEP3 (HIVEP zinc finger 3)
- BAALC (BAALC binder of MAP3K1 and KLF4)
- WBP11 (WW domain binding protein 11)
- ADAM30 (ADAM metallopeptidase domain 30)
- GIMAP6 (GTPase, IMAP family member 6)
- BTK (Bruton tyrosine kinase)
- ADRA2B (adrenoceptor alpha 2B)
- POU4F1 (POU class 4 homeobox 1)
- PTPRB (protein tyrosine phosphatase receptor type B)
- ARHGEF6 (Rac/Cdc42 guanine nucleotide exchange factor 6)
- DERL1 (derlin 1)
- UPK3B (uroplakin 3B)
- INTS13 (integrator complex subunit 13)
- CLDN5 (claudin 5)
- MAP4K1 (mitogen-activated protein kinase kinase kinase kinase 1)
- ADAM20 (ADAM metallopeptidase domain 20)
- CHD2 (chromodomain helicase DNA binding protein 2)
- GYG1 (glycogenin 1)
- MMRN2 (multimerin 2)
- LY6D (lymphocyte antigen 6 family member D)
- TINAGL1 (tubulointerstitial nephritis antigen like 1)
- IKBKE (inhibitor of nuclear factor kappa B kinase subunit epsilon)
- MTERF3 (mitochondrial transcription termination factor 3)
- TAS2R13 (taste 2 receptor member 13)
- ENGASE (endo-beta-N-acetylglucosaminidase)
- MMRN1 (multimerin 1)
- CAMK2A (calcium/calmodulin dependent protein kinase II alpha)
- COPB2 (coat protein complex I subunit beta 2)
- MRAP (melanocortin 2 receptor accessory protein)
- SERPINB13 (serpin family B member 13)
- CEACAM7 (CEA cell adhesion molecule 7)
- ZNF536 (zinc finger protein 536)
- PLXND1 (plexin D1)
- PHEX (phosphate regulating endopeptidase X-linked)
- TBC1D31 (TBC1 domain family member 31)
- COIL (coilin)
